Organism: Homo sapiens
Source: Enrichr library LINCS L1000 CRISPR KO Consensus Sigs
Set type: genes differentially expressed after knockdown, knockout, mutation or overexpression of the named gene
Resource: https://maayanlab.cloud/sigcom-lincs/#/Download

Up-regulated or higher (246):
BBOX1, KRT13, CRYAB, COL11A1, THBS1, HSPH1, BTG3, EGR1, ZMYM5, PRRG1, ACAA2, CYP26B1, GNA13, SOX10, COL5A2, RFC5, ASPN, GOLT1B, KLF10, DNAJC1, EFEMP1, BACH1, DDIT4, SRPX2, LMCD1,
COBL, MDFIC, CAST, OPHN1, PTX3, CCNL1, CD59, MT1X, BHMT, ANKRD12, CCN2, FAP, S100A7, SERPINE2, GPRC5A, S100A9, VPS4B, CXCL2, MEF2C, HIPK3, KRT23, MYO1B, AZIN1, EFHD1, FMO2,
G0S2, CXCL1, COMMD3, NAP1L2, HLA-DRB1, GJA1, GLYAT, CLPX, MS4A1, KRT16, GAA, DSG3, ARHGAP32, OPN3, TMEM45A, MMP11, PERP, JAK2, DHDDS, BCL2A1, MALL, TNC, SERPINB2, ALDH3A1, SPRR1A,
AHNAK2, KLF6, CRIP1, CD83, PLAC8, TNFAIP3, TUBB2B, NFKBIE, PDE4B, PROM1, EREG, COTL1, PLS3, NAMPT, FMO4, AKR1B10, CLCA4, DDX10, FAS, PTBP3, HMOX1, SRPX, JUP, CA12, TUBB6,
GNG12, B4GALT4, SAMD4A, RIPK2, PDZK1IP1, PLOD2, CCL20, TSPAN7, CCN1, SPTLC1, CYP27B1, SLC1A1, CIAO3, INPP5F, BIRC3, CXCL5, PLAU, PLPBP, GRB14, RCAN1, MFGE8, KLHL24, AKR1C3, RHCG, ABI1,
DNAJB9, IL1RN, RIPOR2, WEE1, KYNU, ADGRG6, RBKS, STX7, DDIT3, POSTN, FMO1, TNF, ATF3, SPRR1B, GCNT3, TRIM16, AREG, PITX1, PRR7, ELL2, SCD5, TM4SF1, ZNF430, SCGB2A2, CDC37L1,
CNN3, THBS2, ECM1, FBXW7, LRRC15, KRT15, PI3, SERPINB1, AKR1C1, KRT81, SERPINB3, DNAJB4, SPRR2B, PTGER4, KRT7, CTNNAL1, RAB11FIP1, KCNJ15, GABPA, STK38L, GPRC5B, DAXX, ADM, CLDN8, COL10A1,
KRT6B, TMED3, MAP1LC3B, ABHD4, KLF2, S100A8, PLCG2, MEF2A, CHI3L2, OGA, NTS, LXN, PGD, CRNN, GAS1, FABP4, NOX4, CYCS, EIF2S3, SLC39A14, EHBP1, TUBB2A, RRAGD, TMPRSS11E, HIVEP1,
OSTF1, DUSP2, KRT14, IKBKE, POU2AF1, KRT6A, PMAIP1, ACKR3, B3GNT2, SAT1, MICB, TNFAIP6, KLF4, AKR1C2, CD27, APOBEC3B, ARPP19, PLIN3, CFLAR, CDKN1A, IKZF1, GBP2, STX12, F12, PPP1R15A,
FABP7, SERPINB9, SERPINB5, CXCL12, ASPH, TSC22D2, IL32, B4GALT6, GCH1, DUSP5, SORBS2, ROPN1B, CXCL8, CEACAM6, CD200, TMOD3, HOXA1, SPRR3, RAD23B, FOSL2, ISG20

Down-regulated or lower (247):
ABCC4, ACP5, ADI1, AGR2, AKR7A2, ALDH1A2, ANO1, ARAP3, ARPC1B, ASRGL1, BAD, BCAM, BEX3, C1QA, C1QB, C4BPA, C7, CA2, CACNA2D2, CADM1, CAMK1, CARM1, CASP10, CCDC92, CCNB1,
CD320, CD9, CDC20, CDC42EP4, CEBPA, CENPF, CERK, CHD4, CKB, CLDN3, CLGN, COL1A2, COL4A5, CPA3, CPM, CUL4A, DACH1, DESI2, DHCR24, DHRS2, DKK3, DNM1L, DROSHA, DTYMK, EDNRA,
EFNB2, EMILIN1, EMX2, ENC1, ENG, ENPP2, ESR1, ESRP2, ESYT1, EXT1, FASN, FBLN5, FBP1, FHOD1, FIS1, FKBP9, FLNC, FOLR1, FOXF1, FOXM1, FZD2, GALNT6, GAS6, GATA2, GMPR,
GNB2, GPER1, GPNMB, GRB7, GREB1, GSTT2, HDAC1, HERC2, HLA-DQA1, HMG20B, HMGB3, HOXA11, HOXB2, HOXB5, HOXB6, HPCAL1, ICMT, ID1, IFI44, IGFBP2, IL13RA2, IL1R1, INTS3, IRAK1, ITPK1,
JCHAIN, KANK2, KCNK3, KDM5D, KIF1A, KLF5, KLK11, KLK2, KLK3, KRT18, LAMC1, LAMP5, LAPTM4B, LGALS1, LGALS3, LGR5, LPCAT1, LRIG1, LRRN3, LTBP1, LY6E, LYPD1, LYPLA1, MAD1L1, MAGEA3,
MAGEA6, MAOA, MAPKAPK5, MAZ, MDK, MECOM, MEIS1, MFHAS1, MGLL, MLF2, MLPH, MMP2, MOAP1, MOXD1, MS4A4A, MSLN, MSMB, MUC16, NAA15, NACC2, NDNF, NDP, NEFH, NFATC3, NKX3-1,
NOTCH2, NPY, NR2F1, NR2F2, NSD2, NT5DC2, NUSAP1, ODC1, OSR2, OTULINL, PAEP, PAFAH1B1, PBK, PCP4, PDE4A, PENK, PGC, PI4KA, PIAS3, PLCB1, PLD3, PLPP3, PLTP, PLXNA1, POLR3K,
PON2, PPA2, PPP1R13B, PPP1R9A, PRDX2, PRKCA, PRR15L, PSRC1, PTN, QPRT, RAMP1, RB1, RBM47, RERE, RHOBTB3, RNASE1, RNASE6, RNASET2, RNF43, RPS4Y1, RPS6KA2, S100A6, SCG5, SCNN1A, SEC14L1,
SERINC5, SH3BP4, SKP2, SLBP, SLC27A3, SLC34A2, SLC6A8, SLIT2, SLITRK5, SMARCA4, SMTN, SOX17, SPON2, STXBP6, SUV39H1, TARP, TBC1D9B, TBL1X, TBX2, TCEAL9, TCF21, TENT4A, TFAP2A, TGFB1, TIMP1,
TLN1, TMEM176B, TNFRSF25, TNS1, TPSAB1, TPSB2, TREM2, TRIB3, TRIM28, TRIM8, TRIP13, TSEN34, TSPAN8, UBE2S, UCP2, USP7, VASP, VPS72, WFDC2, WNT5A, WT1, XK

Gene set: KCNE4
